Organism: Mus musculus
Source: Enrichr library Gene Perturbations from GEO
Set type: genes differentially expressed after knockdown, knockout, mutation or overexpression of the named gene
Resource: http://www.ncbi.nlm.nih.gov/geo/

Up-regulated or higher (274):
2410002F23Rik 3830403N18Rik Aatf Adam19 Akr1b1 Aldh1b1 Amd1 Ampd2 Ankrd10 Anxa1 Apex1 Asns Atad3a Atf1 Atf4 Atf5 B3galnt2 BC021614 Bcap29 Bcat1 Bcl11b Bex1 Bid Bmp7 Cacybp
Cad Cadm1 Casp1 Ccdc86 Ccnb1ip1 Ccne1 Ccne2 Cct7 Cd2 Cdk8 Chac1 Chchd6 Chdh Clic4 Cluh Comtd1 Copg2 Cops7a Cox6a2 Cpsf4l Cryzl1 Cth Ctps1 Ctsl Cyb5r1
Cyp2c23 Dars1 Dctpp1 Ddhd2 Ddx18 Ddx21 Dis3 Dph6 Dtd1 Eef1e1 Eid1 Eif4a2 Eif4ebp1 Eif5 Eif5a Enoph1 Eprs1 Esf1 Exosc2 Fabp4 Fabp5 Farsb Fastkd2 Ferry3 Fkbp3
Fkbp5 Ftsj3 Galk1 Gar1 Gars1 Gart Gcsh Glrp1 Gm5879 Gm8096 Gnl3 Gpt2 Grwd1 Gt(ROSA)26Sor Gtpbp4 Gsr H2-T3 Hells Herpud1 Hgh1 Hmga1b Hspd1 Hsph1 Htra2 Iars1
Ifi202b Ifi204 Ifi211 Ifrd1 Ifrd2 Iftap Igf2bp3 Igsf8 Il10 Immt Inpp5d Itfg2 Itpr1 Jade1 Jagn1 Klf10 Klf16 Lap3 Lipt2 Ltv1 Mat2a Mcrip2 Mef2b Mettl1 Mettl13
Mia2 Mios Mmachc Mnd1 Mogs Mrps18b Mrto4 Mt2 Mtbp Mthfd1 Mthfd2 Mvd Mybbp1a Naf1 Nars1 Ndufa5 Ndufaf4 Nhp2 Nifk Nlrx1 Noc2l Myc Nolc1 Nop2 Nop56
Nop58 Notch3 Nrp1 Nsun2 Nucleolin Nup210 Nupr1 Oaf Orc2 Otud6b P2rx3 Pa2g4 Pck2 Phb1 Phb2 Phf10 Phlda1 Plac8 Plekha1 Plxdc1 Pno1 Pole4 Polr1a Polr1b Polr3g
Ppan Ppat Ppid Pprc1 Pradc1 Prdx3 Prmt5 Psat1 Psph Ptcd3 Ptcra Lars1 Pus7 Pycr1 Qtrt1 Rabggtb Rag1 Rag2 Rangrf Rcc1 Rcc2 Rcl1 Recql Reep6 Retsat
Rev1 Rgl3 Rhox2a Rhox5 Rpia Rpp40 Rrp12 Rrp15 Rrs1 Rsrc1 Scarb1 Scd1 Setd6 Shmt1 Shmt2 Slc19a1 Slc1a4 Slc1a5 Slc25a33 Slc6a9 Slc7a11 Slc7a3 Slc7a5 Smim10l1 Smyd2
Smyd5 Snhg16 Snhg5 Snord47 Spats2 Srm Stc2 Stra6 Suclg2 Syngr2 Tamm41 Tars1 Tcf7 Tfpi Thy1 Timcc Timm10 Timm17a Timm8a1 Tle6 Tmem50b Tnk2 Tomm40 Tomm5 Top1mt
Trib3 Trim2 Trim37 Trnt1 Tsc22d1 Tsr1 Ttc27 Uchl3 Ung Usp39 Utp18 Wdr43 Wdr74 Wdr77 Xlr3b Xpo5 Xpot Yars1 Zbtb18 Zc3h8 Zdhhc14 Zfp239 Zfpm1 Zmynd19

Down-regulated or lower (326):
Rnf145 Crem Ypel3 Plekho1 Hexb Plin3 Olig3 Plekhg2 Rps6ka1 Dppa2 Hdlbp Nbeal2 Itk Ago2 Marcksl1 Wdtc1 Nsun4 Esyt1 Ift20 Csrp1 Slc22a3 Hdhd3 Lmna Tubb2a Dusp10
Ppp1r18 Sap30l Midn Selenos Eif4e3 Plekha2 Saraf Sh2d2a Itm2c Tmem229b Myl6 Cerk Syt13 Psmb10 Tpm4 Arhgap45 Sun2 Txndc16 Stat5b Amot Ralgps2 Pecam1 Hcls1 Clk1 2810459M11Rik
Isg15 Txk Mcub Atp8a2 Cltc Spats2l Ramp3 Celf2 Emb Id2 Acer2 Clic1 Gbp8 Sat1 Casp8 Bzw2 Tubb2a-ps2 Cyb5a Tnfaip8 Btg1 Irf2 H2bc4 Iigp1 Tapbpl Vps33b
Anxa11 Ndst2 Pglyrp2 Rasa3 GM19420 Ccng2 Pld3 Tnfaip8l1 Cd53 Cited2 H2az2 Dynlt5 Evi2a Igtp C4bp Suox Irf8 Rgs2 Lpxn Hivep1 Tax1bp3 Scel Dipk2a Pdcd4 Gm13363
Npc2 Nmi Ctla2b Peli1 Ubald2 1200015M12Rik Rybp Dync1i2 Rnf130 H2bc27 Acads Sec14l1 Carhsp1 Irgm2 Gbp3 Ifnar1 Zap70 Glrx Ets1 Yaf2 Kmt2e Gbp2 Tuba1a Arpc3 Dnai4
Mapre2 Actr1b Frat2 Itgb2 3930401B19Rik Isy1 Dppa4 Ppm1m Itpkb Sgk1 Hsdl2 Gpsm1 St8sia1 Dgka Trim11 Vim Tecpr1 Sgip1 Abcb1a Pdlim2 Fos Ankrd44 Insl6 Gpsm3 Chd7
Naip5 Ptpn22 Zfp36 Lamp2 Nr4a1 Vps37b Nucb1 Trpc4ap Trib2 Wdr90 Zbp1 Maged1 Trpv2 Nedd9 Prr13 Psme2 Pigf Pkig Ifi47 Ppp1r15a Hivep2 Rgcc Cnn2 Prkd2 Wif1
Slc2a3 Selenok Gzma St3gal1 Fermt3 Lmo4 Gnb4 Idnk Mxd4 Prkar1a Slamf1 Lrrk2 Ctla4 Ptp4a1 Ercc5 St8sia4 Slc35d1 Lims2 Gm9706 Ifngr1 Tpst2 Lgals9 Lime1 Cd24a Ptpro
Shisa5 Ctla2a Fam107b Hmgcs2 Tgtp1 Stat1 Prkcq Tspyl4 Dusp1 Eif2ak3 Sidt2 Gmfg Lgals7 Dpp4 Paip2 Irgm1 Gramd2b Smc4 Selplg Pou2af1 Cdk2ap2 Actn2 Zfp64 E430024C06RIK Ndrg1
Rab11a Tex2 Neat1 Dok2 Endou AI837181 Mta3 Hacd2 Pmepa1 Serpinb9 Jak2 Sash3 Flna Sell Emd Stx5a Ifit1 Trp53inp2 Epb41 Foxo1 Lrp10 Pcmtd2 Gzmb Bnip3l Tnfrsf18
H2-T23 Stk17b Samsn1 Trafd1 Mknk2 Ccr9 Tceal9 Isg20 Frg1 Hk1 H2ax Nfil3 Mlec AIM1 Plin2 Il2rg Lipa Por Nabp1 Sit1 Sla2 Morf4l2 Gbp6 Tubb2b Hes1
Gypc Atp9b Cd300lf Rhoh Il12rb1 Sesn3 Slain1 Epsti1 Pitpnm1 Oasl1 Nr3c1 Prkca Rasal3 Zfp53 Natd1 Arid5a Dip2b Tktl1 Ptk2b Eps8 Trat1 Cd28 Crip1 Tceal1 Hid1
Nin Mrtfa Zmynd8 Gata3 Ift80 St7 Irf1 Fyb1 Arl4c Dnajc12 Slc37a3 H2ac25 Abcb1b Ctse Ablim1 Trp53inp1 Srgn Ccr7 Ceacam1 Spata13 Rhog Grb2 Gm15498 Trim30a Cd37
Parp14

Set: Prkaca KO mouse GSE2413 sample 939
Study: GSE2413
